Organism: Homo sapiens
Source: Enrichr library LINCS L1000 Chem Pert
Set type: genes differentially expressed after treatment with a drug or compound
Resource: https://clue.io/

Up-regulated or higher (12):
OXCT1 TFDP1 FPGS CEP76 STX1A ITGB5 PRUNE1 PLEKHH3 RPN1 PNP ARSL COCH

Down-regulated or lower (13):
ZNF148, NRSN2, INF2, GLRX, ING1, APRT, FERMT2, CEP85, PMP22, SMNDC1, NRTN, CASP10, ATXN7L1

Gene list: CPC006 HCC515 24H-BRD-K08316444-0.63
